Set: CPC005 A549 6H-mbcq-10.0
Species: Homo sapiens
Database: Enrichr library LINCS L1000 Chem Pert
Set type: genes differentially expressed after treatment with a drug or compound
Resource: https://clue.io/

Up-regulated or higher (77):
- ACAA2 (acetyl-CoA acyltransferase 2)
- ADH5 (alcohol dehydrogenase 5 (class III), chi polypeptide)
- ADRA1A (adrenoceptor alpha 1A)
- AMDHD2 (amidohydrolase domain containing 2)
- ANXA2P1 (annexin A2 pseudogene 1)
- ATP2B2 (ATPase plasma membrane Ca2+ transporting 2)
- ATP2C1 (ATPase secretory pathway Ca2+ transporting 1)
- C14orf93 (chromosome 14 open reading frame 93)
- C2CD5 (C2 calcium dependent domain containing 5)
- CCKAR (cholecystokinin A receptor)
- CCL18 (C-C motif chemokine ligand 18)
- CCNC (cyclin C)
- CCND2 (cyclin D2)
- CDHR1 (cadherin related family member 1)
- COPS8 (COP9 signalosome subunit 8)
- CRBN (cereblon)
- CXCR5 (C-X-C motif chemokine receptor 5)
- EDA2R (ectodysplasin A2 receptor)
- EIF1AX (eukaryotic translation initiation factor 1A X-linked)
- ELAVL4 (ELAV like RNA binding protein 4)
- FERMT2 (FERM domain containing kindlin 2)
- FRMPD1 (FERM and PDZ domain containing 1)
- GFPT1 (glutamine--fructose-6-phosphate transaminase 1)
- GJD2 (gap junction protein delta 2)
- GNG5 (G protein subunit gamma 5)
- HSPA13 (heat shock protein family A (Hsp70) member 13)
- IL12A (interleukin 12A)
- IL16 (interleukin 16)
- IRF5 (interferon regulatory factor 5)
- ITCH (itchy E3 ubiquitin protein ligase)
- JPT2 (Jupiter microtubule associated homolog 2)
- KCND2 (potassium voltage-gated channel subfamily D member 2)
- KCND3 (potassium voltage-gated channel subfamily D member 3)
- KRT5 (keratin 5)
- LOC100508797
- LTBR (lymphotoxin beta receptor)
- LYST (lysosomal trafficking regulator)
- NAP1L1 (nucleosome assembly protein 1 like 1)
- NOS2 (nitric oxide synthase 2)
- NPDC1 (neural proliferation, differentiation and control 1)
- NPEPL1 (aminopeptidase like 1)
- NPM1 (nucleophosmin 1)
- NQO2 (N-ribosyldihydronicotinamide:quinone dehydrogenase 2)
- NR4A3 (nuclear receptor subfamily 4 group A member 3)
- OGT (O-linked N-acetylglucosamine (GlcNAc) transferase)
- PHC1 (polyhomeotic homolog 1)
- PKLR (pyruvate kinase L/R)
- PLEKHH3 (pleckstrin homology, MyTH4 and FERM domain containing H3)
- PLSCR2 (phospholipid scramblase 2)
- PLXNA1 (plexin A1)
- PODXL (podocalyxin like)
- PRAF2 (PRA1 domain family member 2)
- REEP4 (receptor accessory protein 4)
- RFPL2 (ret finger protein like 2)
- RFX1 (regulatory factor X1)
- RPA1 (replication protein A1)
- RPL18 (ribosomal protein L18)
- RPL31 (ribosomal protein L31)
- RREB1 (ras responsive element binding protein 1)
- SIKE1 (suppressor of IKBKE 1)
- SLC22A1 (solute carrier family 22 member 1)
- SLC29A1 (solute carrier family 29 member 1 (Augustine blood group))
- SLC30A10 (solute carrier family 30 member 10)
- SLC3A2 (solute carrier family 3 member 2)
- SOX11 (SRY-box transcription factor 11)
- SPINK2 (serine peptidase inhibitor Kazal type 2)
- SRC (SRC proto-oncogene, non-receptor tyrosine kinase)
- TBC1D1 (TBC1 domain family member 1)
- WASHC3 (WASH complex subunit 3)
- YRDC (yrdC N6-threonylcarbamoyltransferase domain containing)
- ZNF783 (zinc finger protein 783)
- ZNF79 (zinc finger protein 79)
- ZNHIT2 (zinc finger HIT-type containing 2)
- ZNHIT6 (zinc finger HIT-type containing 6)
- ZSCAN12 (zinc finger and SCAN domain containing 12)
- ZSCAN16 (zinc finger and SCAN domain containing 16)
- ZYX (zyxin)

Down-regulated or lower (39):
ABHD5 AKAP8 AOX1 ARHGAP25 ARHGEF6 ATP6V0C ATXN1 ATXN7L1 CASP10 CDH2 CLDN7 COL6A1 CUL9 CYFIP1 DCTN5 DHRS2 DNAAF2 ESR1 FAM135A FBXW4P1 FER GNRHR GPC1 GPR107 GPRASP3
KRIT1 LYRM1 MAP2K2 MAPKBP1 MEIS3P1 MELK MTMR7 NBR1 NTRK2 PPP1R17 TIMCC TOP2A TUBB6 UBR7
